AC-86-KF37_0.1uM
Homo sapiens, Harmonizome dataset NIBR DRUG-seq U2OS MoA Box Gene Expression Profiles

Dose=0.1uM, Capzimin, Proteasome inhibitor targeting PSMD14 (Novartis, 126599606)

Link: https://pubchem.ncbi.nlm.nih.gov/compound/126599606
Set type: drug perturbation
Association: gene-drug perturbation associations by differential expression of gene following drug perturbation
Measurement: gene expression by RNA-seq

Decreased expression (1):
PLXND1
